Silenced gene: DDX31
Species: Homo sapiens
Database: CM4AI KOLF21J CRISPRi Gene Perturbation Atlas, Harmonizome

Up-regulated genes (254):
ACAD11, ACE2, ACSM5, ACVR1, ACY3, ADAM2, ADAM20, ADAT3, ADCY8, AGAP2, AJM1, ALOX15B, AMBP, ANAPC16, ANKRD40CL, ANKRD55, AQP1, AQP8, AREG, ARMCX5-GPRASP2, ARMS2, ASCL1, ATG5, ATG7, AVPR1B,
B3GNT8, BMP2, C17orf113, C1orf146, C1QTNF1, C22orf42, C3AR1, C9orf57, CACNA1S, CARD6, CARMIL1, CASC3, CATSPERZ, CBX4, CCDC170, CCL25, CCNO, CD200R1, CD274, CDH17, CDH26, CFAP141, CFAP299, CHCHD1, CLEC18A,
CLEC18B, CLEC19A, CLRN1, CLXN, COL6A2, COL9A2, COPRS, CRYBG2, CST5, CTAG2, CTAGE4, CTXND1, CXCL13, CXCL2, CXCR2, CXCR5, CYP2D6, CYS1, DCST2, DDTL, DEFB106B, DEFB124, DENND5B, DIRAS3, DMBX1,
DNAAF1, DNAJB13, DRC9, DUOX2, ECM1, EDAR, EGR2, EME1, EPGN, ERFL, ERICH4, F2RL2, FAIM2, FAM168A, FAM193A, FAM43B, FGB, FGF17, FGFBP2, FKBP8, FMO2, FPGS, GADD45A, GALNT15, GALNT9,
GAPDHS, GATA3, GBP4, GBX2, GFI1B, GGT6, GJD4, GLS2, GMFG, GOLGA8N, GOLGA8S, GPR52, GRK7, HAL, HBZ, HHATL, HIC1, HIGD1C, HIP1R, HLA-DRB5, HLF, HPX, HRH4, HSD3B7, IFI27L1,
IL5, INSRR, IPMK, IRF5, IRX5, ISLR2, ISOC1, IZUMO3, JSRP1, KCNA5, KCNK3, KHSRP, KIAA1755, LAMP3, LCN1, LCN2, LDHD, LHX6, LORICRIN, LRP1, LRRD1, LRRN4, MAP2K1, MCHR2, MESP1,
MIA, MMRN2, MYC, MYH14, MYPN, NCR3LG1, NME8, NMU, NPPA, NSA2, NUTM2D, OCM, OR2J3, OR52P1, P2RY13, PABPC4, PCDHA12, PCDHAC2, PCDHGB5, PDGFA, PECAM1, PHLDA3, PI16, PIGS, PJVK,
PKIA, PKLR, PKP1, PLCZ1, PNLIPRP2, POSTN, PRKAG3, PRSS55, PWWP3B, RAB3IL1, RACK1, RASGRF1, RBM20, RBX1, RIPOR3, RNF183, RPL10, RPS16, RPS20, RPS5, S100G, SAA4, SCN10A, SCNN1B, SCRT1,
SENP2, SERINC4, SERPINA5, SH3BGRL, SIX1, SLC16A6, SLC2A8, SLC38A3, SLC6A3, SLC71A2, SLX1B, SMIM35, SMR3B, SPATA31H1, SPINK2, SPINK6, SPNS3, ST6GALNAC1, STKLD1, SUOX, SYNGR1, TBP, TBX3, TG, TM7SF3,
TMEM177, TMEM179, TMEM204, TMEM31, TMEM45B, TMEM87A, TNK1, TNNI2, TPPP2, TPPP3, TRAM1L1, TRIM55, TRIM60, TRPC5OS, TRPM6, TSPAN19, UGT1A8, ULK4, VPS26A, WFDC11, WFDC8, WNT16, YJU2B, ZC3H11C, ZDHHC24,
ZNF624, ZNF704, ZNF98, ZSCAN31
